Organism: Homo sapiens
Source: Enrichr library LINCS L1000 Chem Pert
Set type: genes differentially expressed after treatment with a drug or compound
Resource: https://clue.io/

Up-regulated or higher (56):
DHCR7, ASAH1, SQLE, ALDOC, MSMO1, INSIG1, EBP, CHST15, ORAI3, SCD, AKR1C2, CAPG, RAB31, BBX, HMOX1, ATP2B1, TPP1, SEMA3C, YPEL5, SLC7A7, AKR1C3, GSTZ1, ACAT2, FDPS, SC5D,
AMIGO2, C14orf132, PAPSS2, HTRA1, CYP51A1, FDFT1, LDOC1, DHCR24, KCNJ2, ACKR3, MXI1, RHOQ, MAF, SLC38A2, IDI1, GRN, SLC6A8, TMT1A, AKR1C1, FZD5, VAT1, PTGIS, ALDH5A1, COLEC12, GNAI1,
FADS1, SLC16A7, LDLR, ANXA4, ERG28, GPNMB

Down-regulated or lower (66):
- ANP32E (acidic nuclear phosphoprotein 32 family member E)
- ASPM (assembly factor for spindle microtubules)
- ATAD2 (ATPase family AAA domain containing 2)
- AURKA (aurora kinase A)
- AURKB (aurora kinase B)
- BIRC5 (baculoviral IAP repeat containing 5)
- BTG3 (BTG anti-proliferation factor 3)
- BUB1 (BUB1 mitotic checkpoint serine/threonine kinase)
- CCN1 (cellular communication network factor 1)
- CCNA2 (cyclin A2)
- CCNB2 (cyclin B2)
- CCNF (cyclin F)
- CDC25A (cell division cycle 25A)
- CDCA3 (cell division cycle associated 3)
- CDCA8 (cell division cycle associated 8)
- CDK1 (cyclin dependent kinase 1)
- CDKN3 (cyclin dependent kinase inhibitor 3)
- CENPA (centromere protein A)
- CENPN (centromere protein N)
- CENPU (centromere protein U)
- CEP55 (centrosomal protein 55)
- CKS2 (CDC28 protein kinase regulatory subunit 2)
- COL15A1 (collagen type XV alpha 1 chain)
- CXCL1 (C-X-C motif chemokine ligand 1)
- CXCL8 (C-X-C motif chemokine ligand 8)
- DLC1 (DLC1 Rho GTPase activating protein)
- DLGAP5 (DLG associated protein 5)
- F3 (coagulation factor III, tissue factor)
- FOSL1 (FOS like 1, AP-1 transcription factor subunit)
- G0S2 (G0/G1 switch 2)
- GOLT1B (golgi transport 1B)
- HJURP (Holliday junction recognition protein)
- HMMR (hyaluronan mediated motility receptor)
- KIF14 (kinesin family member 14)
- KIF18B (kinesin family member 18B)
- KIF20A (kinesin family member 20A)
- KIF4A (kinesin family member 4A)
- KLK11 (kallikrein related peptidase 11)
- LTF (lactotransferrin)
- MAD2L1 (mitotic arrest deficient 2 like 1)
- MALL (mal, T cell differentiation protein like)
- MCM4 (minichromosome maintenance complex component 4)
- MKI67 (marker of proliferation Ki-67)
- MSX1 (msh homeobox 1)
- MYCBP (MYC binding protein)
- NCAPG (non-SMC condensin I complex subunit G)
- NEIL3 (nei like DNA glycosylase 3)
- NEK2 (NIMA related kinase 2)
- PBK (PDZ binding kinase)
- PLAT (plasminogen activator, tissue type)
- PLK1 (polo like kinase 1)
- PRC1 (protein regulator of cytokinesis 1)
- PTTG1 (PTTG1 regulator of sister chromatid separation, securin)
- RBP1 (retinol binding protein 1)
- RRM2 (ribonucleotide reductase regulatory subunit M2)
- S100A12 (S100 calcium binding protein A12)
- SDC2 (syndecan 2)
- SHCBP1 (SHC binding and spindle associated 1)
- SMC4 (structural maintenance of chromosomes 4)
- SPC25 (SPC25 component of NDC80 kinetochore complex)
- SPDL1 (spindle apparatus coiled-coil protein 1)
- TACC3 (transforming acidic coiled-coil containing protein 3)
- TPX2 (TPX2 microtubule nucleation factor)
- UBE2C (ubiquitin conjugating enzyme E2 C)
- YKT6 (YKT6 vesicular SNARE protein)
- ZWINT (ZW10 interacting kinetochore protein)

Set: LJP007 A549 24H-HG-14-8-02-10
